Gene list: Ornidazole_A-427
Species: Homo sapiens
Database: Harmonizome dataset Tahoe Therapeutics Tahoe 100M Perturbation Atlas
Description: Ornidazole perturbation in A-427 cell line (Tahoe Therapeutics)
Set type: drug perturbation
Association: gene-drug perturbation associations by differential expression of gene following drug perturbation
Measurement: gene expression by RNA-seq

Increased expression (100):
- YAP1 (Yes1 associated transcriptional regulator)
- ERRFI1 (ERBB receptor feedback inhibitor 1)
- PDE4D (phosphodiesterase 4D)
- DCBLD2 (discoidin, CUB and LCCL domain containing 2)
- SERPINB2 (serpin family B member 2)
- NHSL1 (NHS like 1)
- ITGB1 (integrin subunit beta 1)
- HMGA2 (high mobility group AT-hook 2)
- PDGFC (platelet derived growth factor C)
- IMMP2L (inner mitochondrial membrane peptidase subunit 2)
- EHBP1 (EH domain binding protein 1)
- ASPH (aspartate beta-hydroxylase)
- MMP12 (matrix metallopeptidase 12)
- TPM3 (tropomyosin 3)
- NEBL (nebulette)
- AGAP1 (ArfGAP with GTPase domain, ankyrin repeat and PH domain 1)
- CSNK1A1 (casein kinase 1 alpha 1)
- ERC1 (ELKS/RAB6-interacting/CAST family member 1)
- MED13L (mediator complex subunit 13L)
- BCHE (butyrylcholinesterase)
- MACF1 (microtubule actin crosslinking factor 1)
- HIVEP2 (HIVEP zinc finger 2)
- LRRTM4 (leucine rich repeat transmembrane neuronal 4)
- SPATS2 (spermatogenesis associated serine rich 2)
- TENM3 (teneurin transmembrane protein 3)
- PITPNC1 (phosphatidylinositol transfer protein cytoplasmic 1)
- VMP1 (vacuole membrane protein 1)
- TAS2R14 (taste 2 receptor member 14)
- MTAP (methylthioadenosine phosphorylase)
- HUWE1 (HECT, UBA and WWE domain containing E3 ubiquitin protein ligase 1)
- SMYD3 (SET and MYND domain containing 3)
- ROBO2 (roundabout guidance receptor 2)
- YEATS2 (YEATS domain containing 2)
- KCMF1 (potassium channel modulatory factor 1)
- NR5A2 (nuclear receptor subfamily 5 group A member 2)
- BABAM2 (BRISC and BRCA1 A complex member 2)
- ANKS1B (ankyrin repeat and sterile alpha motif domain containing 1B)
- DIP2B (DIP2 acetate--CoA ligase B (putative))
- RERE (arginine-glutamic acid dipeptide repeats)
- KDM4C (lysine demethylase 4C)
- TRIO (trio Rho guanine nucleotide exchange factor)
- KCNQ5 (potassium voltage-gated channel subfamily Q member 5)
- NRXN3 (neurexin 3)
- PRELID2 (PRELI domain containing 2)
- ANKRD28 (ankyrin repeat domain 28)
- UAP1 (UDP-N-acetylglucosamine pyrophosphorylase 1)
- MYH9 (myosin heavy chain 9)
- RPL3 (ribosomal protein L3)
- HSPA9 (heat shock protein family A (Hsp70) member 9)
- ANKRD12 (ankyrin repeat domain 12)
- NECTIN3 (nectin cell adhesion molecule 3)
- SRRM2 (serine/arginine repetitive matrix 2)
- LPP (LIM domain containing preferred translocation partner in lipoma)
- HNRNPA1 (heterogeneous nuclear ribonucleoprotein A1)
- ITGBL1 (integrin subunit beta like 1)
- VCL (vinculin)
- UBE2E2 (ubiquitin conjugating enzyme E2 E2)
- MTCL1 (microtubule crosslinking factor 1)
- WWTR1 (WW domain containing transcription regulator 1)
- FNIP1 (folliculin interacting protein 1)
- JMJD1C (jumonji domain containing 1C)
- NPC1 (NPC intracellular cholesterol transporter 1)
- DYNC1H1 (dynein cytoplasmic 1 heavy chain 1)
- RAD51B (RAD51 paralog B)
- ATP2A2 (ATPase sarcoplasmic/endoplasmic reticulum Ca2+ transporting 2)
- FEZ2 (fasciculation and elongation protein zeta 2)
- CLDND1 (claudin domain containing 1)
- CRIM1 (cysteine rich transmembrane BMP regulator 1)
- SDK1 (sidekick cell adhesion molecule 1)
- FHIT (fragile histidine triad diadenosine triphosphatase)
- GSK3B (glycogen synthase kinase 3 beta)
- KMT2D (lysine methyltransferase 2D)
- RABGAP1L (RAB GTPase activating protein 1 like)
- NONO (non-POU domain containing octamer binding)
- TBC1D5 (TBC1 domain family member 5)
- GIGYF2 (GRB10 interacting GYF protein 2)
- ANK2 (ankyrin 2)
- EXOC4 (exocyst complex component 4)
- NUMA1 (nuclear mitotic apparatus protein 1)
- ZNF407 (zinc finger protein 407)
- CDK17 (cyclin dependent kinase 17)
- PRKCE (protein kinase C epsilon)
- UBR4 (ubiquitin protein ligase E3 component n-recognin 4)
- AXIN2 (axin 2)
- KSR2 (kinase suppressor of ras 2)
- TAF15 (TATA-box binding protein associated factor 15)
- RIMKLB (ribosomal modification protein rimK like family member B)
- ATP2C1 (ATPase secretory pathway Ca2+ transporting 1)
- RNF13 (ring finger protein 13)
- PDE4B (phosphodiesterase 4B)
- EPHA6 (EPH receptor A6)
- AKAP13 (A-kinase anchoring protein 13)
- RSF1 (remodeling and spacing factor 1)
- RCOR1 (REST corepressor 1)
- ZNF292 (zinc finger protein 292)
- CCNG2 (cyclin G2)
- HSPA8 (heat shock protein family A (Hsp70) member 8)
- NAV3 (neuron navigator 3)
- HHAT (hedgehog acyltransferase)
- KDM4B (lysine demethylase 4B)

Decreased expression (100):
VIM AREG TMSB10 FTL GAPDH HSP90AA1 MYL12B RPS6 HSP90AB1 BIRC3 HSPD1 PTMA TPT1 RPLP1 CCND1 RPL35A RPL12 CLDN1 RPL19 NPM1 FTH1 NUCKS1 ARL6IP1 AHNAK RPS24
ATP5F1B RPL8 HNRNPA2B1 HSPB1 CELF2 ALDH1A1 KIF5B CNRIP1 CUBN RPS19 SMC4 EIF1 RPL11 SF3B2 GNAS PFN1 RPL34 SLC2A3 CALM2 YBX3 HSPA5 RPL36 RPS8 FXR1 RPL23
LDHB EIF4A2 TAF1D RPLP2 SLC38A1 SCD SLC7A11 RPL26 STARD4 EEF1G YBX1 RPS16 EDN1 RPS2 RPL31 S100A6 RPL32 LOC112694756 VDAC1 HLA-A CCT4 PTGES3 RPS3 HNRNPU GCG
RPS4X RPL28 RPS14 TGM2 RPS27A HMGA1 ATP5F1E HDLBP RPL27A RPL13A TAX1BP1 H1-0 CXADR RPS20 PTMS RPL7 RPS5 NACA TRMT112 RBM39 HMGB1 SEC62 PRKCI EZR DHX36
